# MGS330 Murine prim myotube MyoD deficient d7 diff v d0 diff GSE10430

Organism: Mus musculus
Source: Enrichr library SysMyo Muscle Gene Sets
Set type: genes differentially expressed in disease samples or models against controls
Resource: http://sys-myo.rhcloud.com/

Down-regulated or lower (300):
2810025M15Rik, Abcb1b, Abracl, Ackr3, Acot7, Acsl5, Adgrg3, ADSS, Ak2, Alcam, Aldh18a1, Alyref, Anln, Antxr2, Anxa2, Anxa8, Aprt, Aqp1, Areg, Arl4c, Arpc1b, Arpc5, Dok1, Aspm, Aurka,
Axl, B4galt1, Banf1, Bcat1, Birc5, Bub1, Bzw2, C1qbp, Calm1, Capg, Ccna2, Ccnb1, Ccnb2, Ccnd1, Ccnf, Cct2, Cd44, Cdc20, Cdc25c, Cdc6, Cdca4, Cdca7, Cdca7l, Cdca8, Cdk1,
Cdk4, Cdkn3, Cdt1, Cebpz, Cenpa, Cenpe, Chaf1b, Chek1, Chst2, Cip2a, Ckap2, Cks1b, Clic1, Col18a1, Coro1c, Crlf1, Csrp2, Cstf2, Ctbp2, Cyrib, Dck, Ddx21, Ddx27, Diaph3, Dlx1,
Dlx2, Dmp1, Dnph1, Dtymk, Dusp9, E2f8, Ebna1bp2, Ect2, Eif4ebp1, Emp1, Epha2, Ercc1, Ereg, Evi2a, Ext1, Ezh2, Ezr, Fen1, Fignl1, Fkbp4, Flnb, Fosl1, Foxc2, Ftsj3, Fxyd5,
G0s2, G3bp1, Gar1, Gclm, Gja1, Gjb3, Gm7809, Gmnn, Gnb4, Gnl3, Gpd2, Grem1, Grem2, Grk6, Grwd1, Gsto1, Gtse1, H1f10, H2ax, H3f3b, Has2, Haus3, Haus6, Hells, Hmga2,
Hnrnpd, Hnrnpl, Hnrnpm, Hpf1, Id1, Id2, Ipo5, Iqgap1, Iqgap3, Itga5, Kcnn4, Kif11, Kif20a, Kif22, Kif23, Kif2c, Kif4, Klf10, Kras, Lamb1, Las1l, Lbr, Lig1, Lmnb1, Lsm2,
Lsm3, Mad2l1, Mak16, Map2k3, Mcm2, Mcm3, Mcm4, Mcm5, Mgst3, Mki67, Mmp13, Mre11a, Naa38, Nasp, Ncaph, Ndp, Nek2, Nfatc1, Ngf, Nhp2, Nid1, Nme1, Myc, Nop16, Nop58,
Npm3-ps1, Nptx1, Nras, Nsun2, Nucleolin, Nup85, Nusap1, Orc6, Pa2g4, Pabpc1, Pck2, Pdgfa, Phc2, Phlda1, Pimreg, Pkp2, Pla2g4a, Plagl1, Plaur, Plk1, Plk4, Plp2, Plscr1, Pmf1, Pola1,
Ppa1, Ppan, Prc1, Prdx4, Prdx6, Prim1, Prim2, Prkg2, Psat1, Psip1, Psph, Ptgs1, Ptgs2, Ptpn22, Racgap1, Rasa1, Rasa4, Rbl1, Rbm14, Rcc1, Rcc2, Rcl1, Rem1, Rfc3, Rfc4,
Rfc5, Rnf145, Rnf149, Rpa1, Rpl13a, Rps6ka4, Rrm1, Rrm2, Rrs1, Rsl1d1, Ruvbl2, Sdc3, Selenoh, Selp, Serpinb2, Serpine1, Sfpq, Sfxn1, Spp1, Shmt1, Sigmar1, Slbp, Slc20a1, Smad7, Smarcc1,
Smc2, Smc4, Smn1, Snhg1, Snhg5, Snrnp40, Snrpa1, Snrpd3, Snrpe, Spdl1, Srm, Srsf1, Srsf2, Srsf9, Srxn1, Ssrp1, Tacc3, Tagln2, Tcf19, Tes, Thyn1, Timp1, Tinagl1, Tipin, Tk1,
Tkt, Tm4sf1, Tmod3, Top2a, Topbp1, Trim59, Trip13, Trp53, Tsc22d1, Ttk, Tubb5, Txnrd1, Tyms, Uba2, Ube2t, Uck2, Ugdh, Uhrf1, Usp1, Vars1, Vegfa, Vrk1, Wee1, Xpot, Rad51

Study: GSE10430
